Gene list: Indacaterol (maleate)_AN3 CA
Species: Homo sapiens
Database: Harmonizome dataset Tahoe Therapeutics Tahoe 100M Perturbation Atlas
Description: Indacaterol (maleate) perturbation in AN3 CA cell line (Tahoe Therapeutics)
Set type: drug perturbation
Association: gene-drug perturbation associations by differential expression of gene following drug perturbation
Measurement: gene expression by RNA-seq

Increased expression (100):
ZNF292, OGA, QKI, TMSB4X, SSBP2, SUCO, RNF145, TOP2B, NAMPT, MEOX2, DDX1, B2M, AKAP9, ELF2, HELZ, KDM6A, VEGFA, DSCAM, DNAJC1, EEF2, RBM39, RYBP, NFIA, PELI1, TM9SF3,
ARHGAP21, DYRK1A, HIVEP2, TIAL1, RAB18, UBR5, MEST, MBOAT2, LUC7L3, CALR, HNRNPDL, KMT2E, CAMTA1, TRA2A, RAB6A, PPFIBP1, SMAP1, NCKAP1, CCNL1, TFG, SEC23A, APP, HIF1A, P4HA1, RHEB,
PJA2, TPD52, VAPA, CKAP5, DENND4C, CD46, EPC1, NPM1, SUPV3L1, KDM3A, SRSF11, TNKS, NPEPPS, USP3, SYNCRIP, ZNF608, GOLGA4, ZFAND6, TAB2, LUC7L2, FOXJ3, PDS5B, PTEN, TOP2A, PNISR,
CASC3, EPS8, NPTN, TCP1, WTAP, SPPL3, RLF, PPME1, GIGYF2, KMT2C, DST, FAR1, RTN4, COPA, SKIL, TBK1, MATR3, MKRN1, DNAJC3, ATG3, ANLN, ELL2, PCBP2, CAPZA2, PPP1CB

Decreased expression (100):
VIM CADM2 PRKG1 PEG10 MGP HMGA2 PDE4D TRIO ACTG1 B3GALT1 HSP90AA1 IMMP2L TSHZ2 FGFR1 TEAD1 RANBP17 HMGA1 RPS8 MAP1B SLC38A2 RPLP1 MSRB3 SCD JMJD1C GMDS
ZFHX3 LDHA ZBTB20 MTHFD1L COL1A2 RPS24 LOC112694756 KPNB1 IER3 RPL35A NBEA TPM4 SOX4 TPK1 RSU1 TCF12 TPT1 TSC22D1 ZMIZ1 SEPTIN11 CUX1 RPL37A FNDC3B DLG1 LPP
RPS6 PDE10A ITGB1 RPL34 MYOF WSB1 RPLP0 LINGO2 DOCK3 RACK1 KAZN TTC28 PARD3 AGAP1 HNRNPU SERBP1 IPO7 TBCA SUPT3H EIF3A LRRFIP1 CDK6 RPS23 FBXL7 VDAC1
RPLP2 AOPEP RPL37 GTF2IRD1 IGF2R DOCK1 POTEF GNB1 HDAC8 PHF14 FOXC1 TCEAL9 TPI1 SPRY1 ATP11A ARB2A ANO6 THSD4 HMGB1 TRIM9 RAI1 RAPGEF6 NHSL1 LOXL2 HNRNPA2B1
